Organism: Homo sapiens
Source: Harmonizome dataset Tahoe Therapeutics Tahoe 100M Perturbation Atlas
Set type: drug perturbation
Association: gene-drug perturbation associations by differential expression of gene following drug perturbation
Measurement: gene expression by RNA-seq

Increased expression (100):
TRIO, PODXL, CDH13, KCNMA1, COL5A1, RPS6KA2, SLC39A11, PALM2AKAP2, SPARC, CENPF, EGFR, HSP90AB1, GBE1, MAP1B, POTEF, EFNA5, TPM4, MT2A, ASPH, MSN, FSTL1, IGFN1, DGKG, TPM3, LAMC1,
P4HB, PBX3, NAV1, ETS1, PTPN14, ABCA1, MACF1, AKAP12, ZMIZ1, KLF7, CACNA2D3, LRRFIP1, FLNB, RPS2, PRKAG2, CSTB, FAM107B, NAV2, DSPP, BACE2, CYTH3, ARHGEF10, RPL37A, SEPTIN9, ITGA3,
LMNA, ADAMTS6, SPTBN1, PRRC2C, DLG1, HIVEP2, HNRNPA2B1, HSPA9, PLXNA2, MPRIP, SIPA1L3, MYH9, FLT1, ADARB1, SYTL3, NDRG1, SH3BP5, KCNQ5, CEP170, ANO6, MYOF, PPARD, SLC25A37, LIMS1, IRF2BP2,
HDAC9, RAB11FIP3, HSP90B1, ALCAM, SPDL1, ELL2, VEGFA, HSP90AA1, FN1, LIMCH1, ASAP2, CALM2, MTCL1, ERBIN, ENO1, RASSF8, TAF15, LAMC2, ABI3BP, ASAP1, HS3ST3A1, ABL2, CALR, NEDD4, FARP1

Decreased expression (100):
- FBN1 (fibrillin 1)
- LOX (lysyl oxidase)
- COL1A2 (collagen type I alpha 2 chain)
- HSPA5 (heat shock protein family A (Hsp70) member 5)
- SERPINE1 (serpin family E member 1)
- COL8A1 (collagen type VIII alpha 1 chain)
- IGFBP3 (insulin like growth factor binding protein 3)
- VIM (vimentin)
- TMSB10 (thymosin beta 10)
- DCBLD2 (discoidin, CUB and LCCL domain containing 2)
- UBC (ubiquitin C)
- SOD2 (superoxide dismutase 2)
- COL5A2 (collagen type V alpha 2 chain)
- ZBTB20 (zinc finger and BTB domain containing 20)
- AHNAK (AHNAK nucleoprotein)
- COL3A1 (collagen type III alpha 1 chain)
- DPYSL3 (dihydropyrimidinase like 3)
- SERPINE2 (serpin family E member 2)
- MX2 (MX dynamin like GTPase 2)
- AUTS2 (activator of transcription and developmental regulator AUTS2)
- THBS2 (thrombospondin 2)
- FTH1 (ferritin heavy chain 1)
- PSD3 (pleckstrin and Sec7 domain containing 3)
- ANXA2 (annexin A2)
- GPC6 (glypican 6)
- GAPDH (glyceraldehyde-3-phosphate dehydrogenase)
- HLA-B (major histocompatibility complex, class I, B)
- NHS (NHS actin remodeling regulator)
- IFITM3 (interferon induced transmembrane protein 3)
- FNDC3B (fibronectin type III domain containing 3B)
- FRMD5 (FERM domain containing 5)
- PHLDA1 (pleckstrin homology like domain family A member 1)
- P4HA2 (prolyl 4-hydroxylase subunit alpha 2)
- SCD (stearoyl-CoA desaturase)
- ARL15 (ARF like GTPase 15)
- MEIS2 (Meis homeobox 2)
- IQGAP1 (IQ motif containing GTPase activating protein 1)
- ZFP36L1 (ZFP36 like 1 zinc finger CCCH-type)
- MARCKS (myristoylated alanine rich protein kinase C substrate)
- HLA-E (major histocompatibility complex, class I, E)
- TUBB (tubulin beta class I)
- SQSTM1 (sequestosome 1)
- DKK1 (dickkopf Wnt signaling pathway inhibitor 1)
- SAMD9L (sterile alpha motif domain containing 9 like)
- PARP14 (poly(ADP-ribose) polymerase family member 14)
- KIFAP3 (kinesin associated protein 3)
- GLIS3 (GLIS family zinc finger 3)
- VCL (vinculin)
- SBF2 (SET binding factor 2)
- LINGO2 (leucine rich repeat and Ig domain containing 2)
- GLS2 (glutaminase 2)
- NT5C2 (5'-nucleotidase, cytosolic II)
- SEMA5A (semaphorin 5A)
- WDFY1 (WD repeat and FYVE domain containing 1)
- CDH2 (cadherin 2)
- PGK1 (phosphoglycerate kinase 1)
- ARL4C (ARF like GTPase 4C)
- ANKRD10 (ankyrin repeat domain 10)
- STAT1 (signal transducer and activator of transcription 1)
- WTAP (WT1 associated protein)
- RSAD2 (radical S-adenosyl methionine domain containing 2)
- GULP1 (GULP PTB domain containing engulfment adaptor 1)
- NFAT5 (nuclear factor of activated T cells 5)
- SOX9 (SRY-box transcription factor 9)
- TRIM22 (tripartite motif containing 22)
- PXDN (peroxidasin)
- IER3 (immediate early response 3)
- DST (dystonin)
- TMEM123 (transmembrane protein 123)
- EHBP1 (EH domain binding protein 1)
- CD99 (CD99 molecule (Xg blood group))
- IFITM1 (interferon induced transmembrane protein 1)
- ACTN4 (actinin alpha 4)
- CRIM1 (cysteine rich transmembrane BMP regulator 1)
- PRRX1 (paired related homeobox 1)
- MAP3K2 (mitogen-activated protein kinase kinase kinase 2)
- TDRD7 (tudor domain containing 7)
- TMOD1 (tropomodulin 1)
- NAMPT (nicotinamide phosphoribosyltransferase)
- ATP13A3 (ATPase 13A3)
- GPBP1 (GC-rich promoter binding protein 1)
- EPAS1 (endothelial PAS domain protein 1)
- WWTR1 (WW domain containing transcription regulator 1)
- TM9SF3 (transmembrane 9 superfamily member 3)
- POLR2A (RNA polymerase II subunit A)
- IRF1 (interferon regulatory factor 1)
- IFIH1 (interferon induced with helicase C domain 1)
- DENND5A (DENN domain containing 5A)
- RICTOR (RPTOR independent companion of MTOR complex 2)
- TXNIP (thioredoxin interacting protein)
- P4HA1 (prolyl 4-hydroxylase subunit alpha 1)
- DDX60L (DExD/H-box 60 like)
- YME1L1 (YME1 like 1 ATPase)
- SVIL (supervillin)
- TNFRSF10B (TNF receptor superfamily member 10b)
- HSPB1 (heat shock protein family B (small) member 1)
- ZNF207 (zinc finger protein 207)
- BSG (basigin (Ok blood group))
- MAP4 (microtubule associated protein 4)
- EIF2AK2 (eukaryotic translation initiation factor 2 alpha kinase 2)

Gene set: L-Thyroxine (sodium salt pentahydrate)_A-172
L-Thyroxine (sodium salt pentahydrate) perturbation in A-172 cell line (Tahoe Therapeutics)
